ACVR1 knockdown 96h HCC515
Homo sapiens, Enrichr library L1000 Kinase and GPCR Perturbations

Set type: genes differentially expressed after knockdown, knockout, mutation or overexpression of the named gene
Resource: https://clue.io/

Up-regulated or higher (300):
ABCB11 ABCC3 ACRV1 ACSL1 ACTB ACTG1 ADAM2 AFF3 AKAP17A AMHR2 ANKHD1 ARF6 ARHGEF10L ASAP1-IT1 ATMIN B3GALT4 B9D1 BBS1 BIN3-IT1 BIRC3 BLVRA BMP10 BTN3A1 BTN3A2 CACNA1B
CADPS CALCA CALM2 CAMKK2 CASC3 CASP2 CASZ1 CCDC7 CCDC9 CCHCR1 CCND3 CCNF CCR7 CDCA4 CDK20 CDKL5 CEP72 CFL1 CHIA CHRM3 CHRNA2 CLCN5 CLDN4 CNTLN COL21A1
COL4A4 CRHR1 CRIP1 CRLF3 CRYAB CSNK1D CTAGE1 CTDSPL CTNS CYP19A1 CYP2B7P CYTH3 DAPK2 DCLRE1C DDX60 DHX29 DHX58 DIABLO DIDO1 DNAH2 DNAI4 DNAI7 DYNC2LI1 EEF1A1 EEF1D
EMC3 ENDOU ENTPD3 EVC EVPL F8 FAM114A2 FAM182B FAM193B FDPS FKSG49 FOXM1 GK2 GOLGA4 GPR88 GSG1 GSK3B H3C6 HECTD4 HEMK1 HIP1R HNRNPA2B1 HOOK2 HS3ST1 HSD3B1
HTR5A HUWE1 IFNA21 IGHMBP2 IKZF2 ILF2 IQCK KAT5 KAT8 KCNE2 KIF20A KIFAP3 KIR2DL2 KRT33A KRT38 KTN1 LDAF1 LINC00474 LOC339290 LSG1 LSR LYPLA2P1 MAGEA10 MALT1 MAP2K5
MAPKAPK2 MATR3 MECOM MECR MED16 METAP2 MIA MICB MKRN2 MOCS3 MRPL20 MSL3 MTREX MX2 MZT2A NAA80 NCOA3 NDN NECTIN3 NEK11 NELFCD NFKBIB NGFR NKG7 NME5
NNT NOD1 NR1H3 NRF1 PABPC1 PAK4 PARP3 PASK PCDHA2 PCNX4 PDE8A PHF8 PIEZO2 PLCG1 PNLIP PNLIPRP1 PNOC PODNL1 POLG POLR1HASP POU2F2 POU6F1 PPP2R2D PPP2R5B PPP3R1
PRC1 PRF1 PRPF18 PSG4 PSG7 PSMA4 PSMD9 PSPC1 PTGES2 PTK6 PURA RAB27A RAB3D RAD9A RARB RASAL2 RBFA RBM10 RBM15 RBM22 RBM5 RCC1L RCOR1 REST RGS9
RHOQ RIC8B RIT1 RNF123 RPA1 RPL10L RPL15 RPL19 RPL21 RPL23A RPL24 RPL27 RPL3 RPL30 RPL32 RPL37 RPL41 RPL7A RPL9 RPLP1 RPS10 RPS12 RPS13 RPS18 RPS20
RPS24 RPS27 RPS29 RPS3 RPS3A RPS4X RRAS2 RRP12 RWDD2A S100G S1PR2 SART1 SAT1 SCEL SCN7A SCTR SCYL3 SDR39U1 SEMA6D SH2D3C SKP2 SLC16A7 SLC1A5 SLC25A17 SLC35A2
SLC49A3 SLCO1A2 SNRPB SPATA6 SPRR2B SRGAP2 SRSF2 STN1 STXBP1 SUPT20H SUPT6H TBC1D30 TBX21 TCF20 TEAD3 TFCP2L1 THEM6 THSD7A TJP1 TMEM134 TMEM267 TNFRSF14 TOPORS TPT1 TRAPPC4
TRIM28 TRIP13 TRMO TRPC4AP TSC22D2 TSPAN12 TUBGCP2 U2AF2 UBB UBC UBL3 USP33 VCX2 WDR5B XPA XPO6 YAF2 YWHAB ZBTB48 ZC3H11A ZIC4 ZNF205-AS1 ZNF282 ZNF506 ZNF507

Down-regulated or lower (300):
ACR, ADARB2, ADCY8, ADI1, ADM2, ADRA1B, ADRA1D, ALDH5A1, AMPD1, AOAH, ART1, ASCL2, ASCL3, ASIP, ATP2B3, ATPAF2, ATXN8OS, AZGP1, BFSP1, BLCAP, BMP8A, BSN, C14ORF56, C3orf36, CAMKV,
CAMSAP2, CARD9, CBL, CCDC15, CCDC82, CCDC93, CCKAR, CCR4, CD58, CDH9, CDHR2, CDHR5, CDX2, CEACAM21, CEND1, CHM, CHML, CHN2, CHRNA10, CIITA, CISD1, CLCN1, CLTCL1, COG2, COX6C,
CROCCP3, CRYBA4, CWH43, CXCR6, CYP2A7P1, CYP2W1, DHX34, DIRAS2, DISC1, DLG3, DNAJC22, DUX4L8, DYNC1LI2, E2F4, EEF1A2, EI24, EIF5A2, EXTL1, FAM120C, FAM153A, FBXO21, FBXO40, FBXW10B, FGF21, FGF23,
FLNC, FOXD3, FOXE3, FOXN1, GAL3ST4, GALR3, GDF15, GIP, GJA1, GLMN, GML, GNAT1, GNAT2, GP9, GPR21, GPR3, GRIN1, GRIN2C, GRM3, GYPE, H1-1, H3C1, H4C2, H4C7, HAND2,
HAO2, HDAC11, HEATR6, HIF1AN, HMGCS2, HOXC8, HOXD12, HRH3, HS6ST1, HTR1A, HTR4, IDH1, IGHG1, IGSF9B, IL37, IL7R, INSIG2, IRF2, IRGC, ITGB4, KCNA6, KCNJ9, KCNN3, KCNQ1DN, KIAA0408,
KIF17, KLF17P1, KLK15, KPLCE, KRT23, KRT8, KRT81, KYAT1, LAIR2, LDB3, LDHAL6B, LFNG, LILRP2, LIM2, LINC01565, LLPH, LOC100131298, LOC145678, LOC441601, LOC646934, LOC79015, LTC4S, MAP3K5, MAP6D1, MAS1,
MASP1, MAST1, MEST, METTL8, MEX3D, MICAL2, MMP25, MMP3, MRPL13, MRPL28, MRPL4, MRPS15, MT1F, MT4, MTMR8, MTNR1B, MYH13, MYH6, MYL5, MYO9B, NCAPG, NDUFAF7, NECTIN1, NEK3, NEURL1,
NEUROD4, NEUROG1, NHERF2, NOP2, NPDC1, NRTN, NSUN3, NT5E, NUP160, NUP37, NUSAP1, NXPE3, NYX, OPRL1, OSBPL7, OTOF, OTUD7B, PARPBP, PCDHA5, PCLO, PDE1B, PDX1, PFKFB2, PHACTR4, PHKG1,
PIGN, PITX3, PLAUR, PLEKHM1, PPP1R12B, PPP1R37, PPP2R5A, PPP4R2, PRKCG, PRMT3, PRO2964, PTGS1, PTPN22, PTPRE, RAD21, RASGRF1, RAX, RBP3, REEP2, RESF1, RHD, RIF1, RNF186, RORC, RTEL1,
SAMD4B, SARS1, SCAND2P, SCARB2, SCG2, SCN2A, SCN2B, SEC14L2, SEMA7A, SEMG1, SESN1, SHANK1, SHH, SLC12A3, SLC16A1, SLC17A5, SLC25A42, SLC26A1, SLC28A2, SLC2A1, SLC38A1, SLC5A4, SLC67A1-AS, SLC8A1, SMAD4,
SMIM8, SNAPC2, SNX13, SOAT2, SPAM1, SPMAP2, SSTR5, TACR1, TARS2, TAS2R4, TAT, TBC1D22B, TENT4A, TEX13A, THAP9, THPO, TIMM8A, TMEM151B, TMEM268, TNFRSF21, TOPBP1, TOR1B, TPR, TPSD1, TRANK1,
TRIL, TRIM10, TRMT61B, TRPC4, TRPM6, UBE2J1, UBQLN3, UCP3, UNC119, VDR, VGF, VRTN, WDHD1, WNT8B, ZBTB7B, ZBTB7C, ZER1, ZFP36L2, ZMYM6, ZNF248, ZNF335, ZNF343, ZNF440, ZNF771, ZPR1P1
